Organism: Homo sapiens
Source: Enrichr library RummaGEO DrugPerturbations 2025
Set type: genes differentially expressed after treatment with a drug or compound
Resource: https://rummageo.com/

Up-regulated or higher (486):
LRRTM4, KNOP1, CNTNAP5, CTBP2, SOX4, CYP51A1, PTPRU, CELF4, NALF1, GRIK1, INIP, DRGX, ZKSCAN7, FAT3, PDE1C, LYPD1, ADCYAP1, PHF21B, EVX2, GABRB2, KIF3A, ZNF804A, TMEM35A, NAPB, CNTNAP2,
MAB21L1, NRN1, CXADR, ACLY, SLC35E2B, PDE6D, PRPSAP2, UBXN2B, RAB3C, DPYSL3, ZFP14, FOXO3B, RBFOX2, METAP2, DPYSL5, BCL7A, MSANTD3-TMEFF1, NLGN1, CENPV, C14orf132, GDAP1, CILK1, CXXC4, KALRN, SEZ6L,
RGMB, MTMR4, ONECUT1, MARCKSL1, RIPK2, MACO1, CAMSAP2, RBFOX1, ZCCHC12, GLRA2, BLCAP, FAM120B, BACH2, GRIA4, FAM169A, FNBP1L, HOXB4, FANCF, ATP9A, DNAJC22, ZNF33A, NRSN1, GTF2IRD2B, ACSL4, ENOX1,
MACROH2A2, KIF5A, PPFIA2, SEPTIN3, NCAM1, NNAT, HOXB9, MUSK, SLC38A1, FSD1L, SEPTIN6, TCAF1, MAPK8, SLC25A21, TUBB2B, C5orf58, RTN1, KIF21A, OLFM1, GFOD2, PPP2R2B, XPR1, CEP97, NRXN1, TET3,
PHOX2B, JPT1, CELF2, RELN, CAMSAP1, CLCN4, RAX, MEIS1, FMNL3, IRGQ, MYC, PHACTR3, ACVR2B, EBF1, CACNA2D1, ATP8A1, MEX3B, DYNLL2, KIAA0930, PSPC1, RBM4, MYO5A, SLC44A5, PCDH9, PRKAR2B,
SCN3A, HNRNPAB, NDRG4, SH3GL2, GNG2, MEIS2, EPHB1, BEND4, RBM4B, SNX30, CDS2, ADAM22, PTBP2, LMBRD2, MAPT, HMGCS1, KIF3C, CLASP2, MPHOSPH8, SALL4, GVQW3, STMN1, PDZRN4, MYO16, REEP1,
SLC17A6, DCLK1, ST8SIA3, HECW1, ANKS1A, CDK5R1, ASTN1, KCNK10, PCDH11X, SSBP3, PCDH17, LRRC4C, FAM229B, THNSL1, ASXL3, MPZ, FGFBP3, VASH2, HOXB2, FAM78B, LRP12, C3orf70, RNF2, SEMA6D, VEZF1,
UCHL1, TUBB2A, TNR, SYT12, UBTD2, NRG3, HOXC4, ELOVL6, SGIP1, DPYSL2, FSTL5, PCDHA4, ZNF462, KLF12, ANK2, GDPD1, MAP4, CNKSR2, GLDC, DNAAF9, ZSWIM5, TULP4, ASAH2B, TPGS2, ISCA1,
TUBA1A, LGALS12, PRUNE2, ZNF250, DCC, LRRC3B, HOXA3, PPM1E, ZC2HC1A, ROBO2, SYT6, GRIA1, NEFM, UBE2QL1, SULT4A1, ACACA, NDST3, MLLT11, TRIM71, EYA1, PGM2L1, LRRTM3, KHDRBS2, ST6GAL2, PBX3,
ARHGEF7, NELL1, TRHDE, TBC1D30, YPEL1, TSTD2, SNCA, RYR3, SLCO5A1, KIAA1549L, BASP1, KDM7A, ATP6V1G2, FGF9, MAP6, PTPRT, MTURN, TAFA2, FNDC5, PLXNA2, GYPC, SHROOM2, DIRAS2, RTL6, LRRC4,
FAXC, DNAAF3, ATP8A2, ZNF555, APBA1, NSG2, CTNND2, ATXN7L3B, HMGCR, LRRN3, SLC5A7, KLC1, ZNF738, TFAP2A, MAP4K4, MAP1B, SVOP, SLC4A8, POU4F1, RIMS3, C1orf216, MXI1, CDH8, CRACD, TMEM97,
TSPAN5, SRSF6, SHC4, TTLL7, ONECUT2, CDH2, KLHL14, CPLX2, CLVS1, KIAA0408, ZNF681, ZC4H2, TMEM163, CLVS2, SOAT2, CHRNA4, PLCXD2, SALL1, GREB1L, KLHL42, RAB6B, LRP8, TRIM2, PRKX, EXOC6,
RGS8, TAGLN3, FBXO25, NEUROD4, PPM1L, TOP6BL, FYCO1, FYN, TAC1, STOX2, NEGR1, GRIK3, ELAPOR2, ANOS1, RASSF2, KHDRBS3, SQLE, MYCL, HOXB8, CEP170, APBB2, ELAVL4, NDST4, DOCK4, AP1S2,
NMNAT2, NCAN, HMX2, AMER2, GREB1, CADM1, LCP2, TRIM36, GAB2, C11orf87, ADGRL3, NOVA1, B3GALNT1, DRAXIN, HDAC2, FDFT1, SCN8A, CD200, HOXA2, ARK2C, ZNF737, SS18L1, MPP3, NSG1, PDZRN3,
CRMP1, KIF5C, EBF3, TMEM170B, TMPRSS4, SLITRK3, SLC1A2, NAP1L3, SYT4, DYNC1H1, HOXB5, ZFTA, SLC9A7, NEUROG2, HOXA5, DNM3, TMEM131L, SLITRK1, CHD7, DCLK2, KLHL23, KDR, LHX1, RIMKLB, CCBE1,
TSHZ1, FUT9, TMEFF2, MTMR7, INA, TMEM237, SOX11, CADM2, TMEM178B, WNK3, CNKSR3, NUDT3, DCX, GAP43, SP4, CADPS, DUSP4, TRAPPC2, SPOCK1, ZNF195, EPHA5, PIK3R3, DOK5, EPC1, GPR19,
CELF1, HENMT1, SNAP91, SENP7, SRRM4, DHCR24, SLC24A3, CA10, SNX10, AJAP1, WASF1, PKN2, NR6A1, STMN2, ZNF285, CNTN2, DTD1, GPM6A, SMPD3, CCNDBP1, GPR161, ADD2, PLXNC1, SLAIN1, FAM13B,
NEDD4L, EPHA3, SORBS1, TFAP2B, SVBP, TSHZ3, JAKMIP2, CAMKK2, EPB41, HOXB3, PCYT1B, TMTC4, TSPYL4, THSD7A, CTNNA2, ZSWIM6, P2RX3, CYFIP2, AKAP6, SYT1, FRMPD4, GPHN, RALYL, RHOB, LANCL2,
KCNH8, UNCX, GNG4, KIDINS220, IGFBPL1, HSPA12A, CHL1, DPF3, ELAVL2, FGF12, ZNF675, SCD, LRCH2, DAAM1, MAB21L2, MTUS2, ATAT1, ZNF33B, ERC2, RORB, NEFL, GPR85, CBLN2, MTMR9, SNN,
ERBB4, ZNF608, KCNS2, VSTM2A, TDRD15, TBC1D24, CPEB2, MAPRE2, XKR4, LIN28A, MAP3K13

Down-regulated or lower (260):
TMT1A NHSL2 CDH11 POSTN KCNE4 RAB11FIP1 PIEZO2 GPRC5A CXCL12 EMP1 LIPH SLC4A5 LDB2 SLC22A5 PIP5K1B TSPAN11 ARHGAP31 STOM KLF9 ANXA4 KCNH8 CAPN6 ANXA1 RBM47 ITGB3
CTSC PDE7B LAMB1 IL1R1 CFAP70 WWTR1 ZFP36 BCL6 S1PR3 APOL6 EGFR MAF ARHGAP29 PHLDB2 CXCL10 SNAI2 ITPR1 PDGFRA EMCN REG4 IRF1 DDR2 PDLIM5 FBN2 SLC2A10
CD36 TRPM3 SLC16A6 NOTCH2 CPQ IGSF10 TNN RGS5 EYA4 TAPBP FGL1 FOXF1 IDO1 KRT17 MMP12 MAP3K20 TRPM6 TWIST1 KCNJ13 HSPA6 C1S CPT1A ZCCHC24 FASN SSPN
SULT1E1 TBX3 CCDC80 CPED1 CLIC5 MS4A6A GMNN ATXN1 GLIPR1 HEG1 SAMD4A ADAMTS12 DGKA TIMP3 SELE PLA2R1 TENT5A IGFBP3 PDE8A FBN1 FOXO1 TGFB2 PDK4 COL11A1 S100A9
ANGPT1 IFI44 EMP2 EDN3 FNDC3B GBP1 REEP3 WFIKKN2 IGF2 ZBBX CFI PDE5A PALLD ANGPTL2 LIF SERPINB7 MYOF LPP PLEKHH2 ADGRA2 LOX COL15A1 VCL RORA LGI1
MGP NAMPT PI15 CHST3 BMP5 TPH1 NFKBIZ SEC24D COL6A6 SLC38A4 SPOCD1 COL12A1 DDX60L TIMP4 ADAMTSL1 AMTN FOXC1 RASSF8 CDKN2C ATP2B4 PLPP3 THSD4 KCTD11 INHBA ZFP36L1
A2M COL4A6 JCAD COL6A3 UTRN NID1 EDNRA ITM2A ITIH5 TNNC1 AADAC TGFBR3 STON1 SLC1A3 DAPP1 TANC1 ITPKB KCTD12 ADAMTS1 COL1A1 TNFAIP6 CLMP MBNL2 COLEC12 BHLHE40
COBLL1 ADAMTS9 NFIB HTR2C S100A8 SOS1 CMTM4 CASP1 MUC13 TFPI SMAD9 LHFPL2 PDE3A GALNT10 NR3C1 LAMA4 IGFBP5 BMPER CYP1B1 RFLNB NFE2L2 SELENOM ERO1B COL1A2 AHNAK
SRPX COL5A1 SCARA5 PTGIS PIR KANK4 ARHGAP20 SVIL ALPK2 KRT1 COL3A1 KIRREL1 TCF7L2 CRISP3 SRPX2 ALDH1A2 PARVA TMEM35B SLC38A6 ID3 IGFBP4 NDNF ETFDH DAB2 PPARG
SLC7A11 ACVR1C SLIT3 FABP4 ABCC9 MMP19 PRRX1 KCNJ2 CD44 PLB1 PPARGC1A CSTA ITGA8 APOL4 ARID5B SLC26A7 SMAD3 CLDN11 ADAM12 PAPSS2 ZBED6 IRF4 TGFBR2 ABI3BP COL4A5
B3GNT3 CYBRD1 PTGS2 MMP7 FDCSP SLC40A1 GJA1 LEPROT TBX18 GREM1

Gene set: GSE133087 3 V 2 METFORMIN HUMAN
Study: GSE133087
